Organism: Homo sapiens
Source: Harmonizome dataset Carcinogenome Chemical Perturbation Carcinogenicity Signatures
Set type: small molecule perturbation
Association: gene-small molecule perturbation associations by differential expression of gene following small molecule perturbation
Measurement: gene expression by L1000 assay

Increased expression (14):
- AGR2 (anterior gradient 2, protein disulphide isomerase family member)
- MAP7 (microtubule associated protein 7)
- FKBP14 (FKBP prolyl isomerase 14)
- RRS1 (regulator of ribosome synthesis 1)
- NCK2 (NCK adaptor protein 2)
- DENND2D (DENN domain containing 2D)
- OLFML2B (olfactomedin like 2B)
- SYNGAP1 (synaptic Ras GTPase activating protein 1)
- CNRIP1 (cannabinoid receptor interacting protein 1)
- MEF2C (myocyte enhancer factor 2C)
- SLC25A2 (solute carrier family 25 member 2)
- CCNF (cyclin F)
- NPR2 (natriuretic peptide receptor 2)
- EXOSC8 (exosome component 8)

Decreased expression (26):
- KRT14 (keratin 14)
- TENT4A (terminal nucleotidyltransferase 4A)
- BPHL (biphenyl hydrolase like)
- CORO1A (coronin 1A)
- VTN (vitronectin)
- TXNDC9 (thioredoxin domain containing 9)
- GNAZ (G protein subunit alpha z)
- ITIH3 (inter-alpha-trypsin inhibitor heavy chain 3)
- MEGF6 (multiple EGF like domains 6)
- ITIH1 (inter-alpha-trypsin inhibitor heavy chain 1)
- C8G (complement C8 gamma chain)
- CSF2RB (colony stimulating factor 2 receptor subunit beta)
- ARNT2 (aryl hydrocarbon receptor nuclear translocator 2)
- LRRN2 (leucine rich repeat neuronal 2)
- SUPV3L1 (Suv3 like RNA helicase)
- CTSD (cathepsin D)
- GPR27 (G protein-coupled receptor 27)
- AMBP (alpha-1-microglobulin/bikunin precursor)
- THAP11 (THAP domain containing 11)
- SLC4A3 (solute carrier family 4 member 3)
- TCF7L1 (transcription factor 7 like 1)
- CEP72 (centrosomal protein 72)
- DIPK1A (divergent protein kinase domain 1A)
- ASGR1 (asialoglycoprotein receptor 1)
- ADH1A (alcohol dehydrogenase 1A (class I), alpha polypeptide)
- SERPINF2 (serpin family F member 2)

Gene list: CRCGN017_MCF10A.TP53.M_24H:B24
4-aminodiphenyl 10.94 um perturbation at 24 h in MCF10A.TP53.M (Carcinogenome)
